Organism: Homo sapiens
Source: Harmonizome dataset LINCS L1000 CMAP Chemical Perturbation Consensus Signatures
Set type: small molecule perturbation
Association: gene-small molecule associations by differential expression of gene following small molecule perturbation
Measurement: gene expression by L1000 assay

Increased expression (6):
- NFKBIB (NFKB inhibitor beta)
- PEG3 (paternally expressed 3)
- RASSF2 (Ras association domain family member 2)
- CDHR2 (cadherin related family member 2)
- BICDL1 (BICD family like cargo adaptor 1)
- TSKS (testis specific serine kinase substrate)

Decreased expression (6):
- STUB1 (STIP1 homology and U-box containing protein 1)
- EPHB2 (EPH receptor B2)
- CDC25B (cell division cycle 25B)
- CASK (calcium/calmodulin dependent serine protein kinase)
- GNMT (glycine N-methyltransferase)
- AMPD1 (adenosine monophosphate deaminase 1)

Set: imipenem
